Gene list: Nadolol-1500 mg/kg in CMC-Rat-Heart-3d
Species: Rattus norvegicus
Database: Enrichr library DrugMatrix
Set type: genes differentially expressed in rat or human cells and tissues after a compound
Resource: https://ntp.niehs.nih.gov/drugmatrix/

Up-regulated or higher (311):
Abra, Acadl, Acat1, Acta1, Adora3, Adprhl1, Adra1b, Aifm1, Akr1b1, Akt1, Alas1, Anpep, Anxa1, Anxa5, Aph1a, Aqp7, Arf5, Arid2, Arrdc2, Asic3, Atf3, Atp5f1a, Atp5mc1, Atp5mc2, Atp5mf,
Atp5po, Babam2, Banf1, Bsg, C19h1orf198, Capg, Casq2, Cav3, Cavin3, Ccl5, Ccn2, Ccnd2, Ccng1, Cd63, Cdc42, Cdkn1a, Cebpd, Cfl1, Chchd3, Chkb, Cidea, Cisd3, Clic5, Clpp, Cmbl,
Col4a1, Col6a1, Col6a3, Copb2, Coq3, Coq7, Cox14, Cox17, Cox5a, Cox6a2, Crat, Cryab, Crym, Csnk1d, Csrp3, Ctla2a, Ctsl, Cuta, Cyp4b1, Dab2ip, Dapk1, Decr1, Depp1, Dhrs7c, Dsp,
Dusp2, Eci3, Eef1b2, Eef1g, Eef2, Efnb3, Ehd2, Ehd4, Eif2s1, Eif3g, Eif4ebp1, Enc1, Esam, Etf1, Etfb, Ets2, Fam107a, Fam111a, Fh, Fitm1, Fkbp5, Folr1, Foxa3, Fth1, Gatad2b,
Gclm, Ghdc, Glod5, Gmpr, Gpihbp1, Gpr21, Gsta2, Gstp1, H1f0, Hadhb, Hcfc1r1, Herpud1, Hhatl, Hip1, Hipk2, Hk1, Hmga2, Hmgb2, Hrg, Hspb7, Hypk, Ibsp, Id1, Idh3g, Ifngr1,
Igfbp3, Inhbe, Ivns1abp, Jtb, Kcna2, Kdelr1, Klf9, Lamp1, Lamtor1, Lcn2, Ldb3, Lgals1, Lgals3, Lmcd1, Lmod2, LOC100125365, Lrg1, Lrp1, Lrpprc, Lsm12, Lynx1, Mag, Map2k5, Mcrip2, Mdh2,
Med1, Mfge8, Mgp, Micos10, Mif, Mlycd, Mmp14, Mmp2, Mpst, Mrpl15, Mrpl17, Mrpl18, Mrpl42, Mrps14, Mrps23, Mrps25, Mrps9, Msrb1, Myl3, Mylk3, Ndrg4, Ndufa10l1, Ndufa5, Ndufaf8, Ndufb7,
Ngdn, Nlgn2, Nme2, Nop53, Npm1, Nrep, Nsa2, Nt5e, Obscn, Oxa1l, Pabir1, Parl, Pcolce, Pcyt1a, Pdia3, Pdk4, Pdlim1, Pdrg1, Pebp1, Pecr, Per1, Perp, Pfdn1, Pgap6, Pgm1,
Phb2, Phpt1, Pklr, Pkn1, Plec, Plekhf1, Plpp7, Pmm2, Pnpla2, Pola2, Popdc2, Ppif, Ppp1r18, Ppp2r1b, Prdx1, Prpsap2, Psma2, Psma6, Psmb7, Psmc1, Psmc2, Psmc4, Psmd11, Psmd12, Psmd2,
Psmd3, Psmd4, Ptp4a3, Pts, Qki, Rack1, Ramp2, Rangrf, Resf1, Rex1bd, RGD1561181, RGD1564906, Rnf166, Rnps1, Rpl10a, Rpl12, Rpl29, Rpl32, Rpl39, Rps10, Rps11, Rps15, Rps17, Rps3a, Rps5,
Rps6, Rps8, Rpsa, RT1-Da, S100a9, Sars1, Sema6b, Septin2, Sertad1, Sesn1, Sft2d1, Sgta, Slc25a20, Slc25a3, Slc25a4, Slc4a1ap, Slc7a6, Sln, Slpi, Smarcd3, Smyd2, Snrpel1, Sparcl1, Spry1, Srrm2,
Srsf5, Stmn1, Sult1a1, Swi5, Tacr1, Tbca, Tceal9, Tcf4, Tgm2, Timm17a, Timp4, Tmem126a, Tmem50a, Tnfrsf12a, Tnfsf12, Tob2, Tomm22, Tpm1, Trim72, Tsc22d1, Tsc22d4, Ttn, Tuba1b, Txn1, Ubqln4,
Unc119, Usp2, Vdac2, Vegfb, Vps25, Vps51, Wbp1l, Wdr83os, Wipf3, Xirp1, Zeb1

Down-regulated or lower (289):
Abi3bp, Acaa2, Acadm, Ackr3, Afg3l2, Alas2, Aldh3a2, Aldh6a1, Alpk3, Amfr, Anapc5, Ankrd10, Ankrd13c, Ankrd9, Anp32e, Ap1s2, Apoo, Araf, Arl2bp, Atp2b1, Atp5f1c, Atp5mc3, Atp6ap2, Atp6v1f, Bag3,
Bcas2, Bckdhb, Bmal1, Bnip3l, Bpgm, Bri3, Btbd1, Bzw2, C20h6orf136, Ca3, Calm2, Calm3, Canx, Ccdc141, Ccdc47, Ccdc80, Ccl6, Ccn3, Ccni, Cd1d1, Cd36, Cd74, Cdv3l1, Ciapin1, Cipc,
Cisd1, Ckm, Clic2, Clic4, Clu, Cnn1, Coa5, Coq10a, Cox7b, Cpt1b, Cs, Csde1, Cstb, Ctnnal1, Cul3, Cxxc5, Cycs, Dcn, Ddc, Ddi2, Ddx50, Dennd5a, Dlat, Dlc1, Dlg1,
Dnaaf9, Dnpep, Doc2g, Dpagt1, Dpp7, Dram2, Dstn, Dusp3, Dynll1, Dyrk2, Echdc2, Echs1, Efr3a, Egln1, Egln3, Eif4a1, Emc10, Ephx2, Fbln5, Fhl1, Fhl2, Flna, Fos, Fundc1, G0s2,
Gask1b, Gbe1, Gja1, Gnb1, Gpc1, Gpx3, Grn, Grpel1, Hadh, Hbs1l, Hibadh, Hmgn3, Hopx, Hprt1, Hrc, Hspa5, Hspb6, Htra3, Igfbp5, Igfbp6, Immt, Inha, Inpp5a, Inpp5j, Ip6k1,
Isg20l1, Itgb1, Itm2c, Ivd, Kank1, Kansl2, Kat2b, Kcnt1, Kgd4, Klf4, Kmt2b, Krcc1, Ldha, Ldhal1, Ldhb, Lhfpl6, Lix1l, LOC685548, LOC690109, Ltbp4, Macrod1, Maf1, Marchf6, Mat2b, Mavs,
Mccc1, Mfn2, Miga2, Mims1, Mpc1, Mrfap1, Mrpl28, Mrpl43, Mrps7, Msl1, Myadm, Myh11, Nap1l4, Napa, Ndufb10, Ndufb11, Ndufb5, Ndufb8, Ndufv2, Nedd4, Nedd8, Nek9, Nnt, Nomo1, Nptn,
Nrbp2, Nudt4, Otud4, Pacsin2, Pcbp1, Pdp1, Penk, Pgam1, Pgk1, Pitrm1, Pkdcc, Plcg1, Pmp22, Pmvk, Pnrc1, Pole4, Ppp1cb, Ppp1r12c, Ppp1r14c, Ppp1r9b, Ppp2ca, Prph, Prr5l, Ptpn11, Pyroxd2,
Rarres2, Rbm39, Rcan2, Rere, Rhot1, Rnase4, Rnf10, Rnpep, Rock2, Rpl10, Rpl23, Rpl6, Rps20, Rrad, Rsad2, Sar1b, Scn7a, Scp2, Sdcbp, Sdhb, Selenof, Selenop, Selenow, Sert1, Sh3bgr,
Sirt5, Slain2, Slc35f5, Slc38a2, Smad5, Smpd1, Snrnp27, Snx33, Sod2, Sorbs1, Sorbs2, Spink8, Src, Ssr2, St3gal6, Sts, Sub1, Suclg1, Sypl1, Tagln, Tfg, Tgfb3, Tigar, Tjp1, Tle5,
Tm9sf2, Tmcc2, Tmed7, Tmem14c, Tmem38a, Tmpo, Tnni3, Tns1, Tpd52l1, Tpm2, Tppp3, Tpt1, Trim35, Tsen34, Tspan3, Txnip, Ube2b, Ubl3, Ubr5, Ucp1, Ucp2, Ugp2, Uhrf2, Uqcrc2, Uqcrh,
Urod, Use1, Usp28, Vegfa, Vim, Wdr13, Wls, Wsb2, Xpo7, Ybx1, Ybx3, Ythdf3, Zfand6, Zfp36l1
